Organism: Homo sapiens
Source: Enrichr library LINCS L1000 CRISPR KO Consensus Sigs
Set type: genes differentially expressed after knockdown, knockout, mutation or overexpression of the named gene
Resource: https://maayanlab.cloud/sigcom-lincs/#/Download

Up-regulated or higher (248):
POU2AF1, PFKFB3, BLNK, PIGR, COL3A1, CEMIP, CTNNB1, MT2A, CXCL8, HLA-DQA1, CHP1, MZB1, TSPAN3, LGALS4, CLCA1, THBS1, PBX3, DLK1, PADI2, MME, AHNAK2, GBP2, MT1E, SPINK4, SOX9,
MUC2, PUF60, PLIN3, PI3, ZIC1, CHL1, RTN1, RRP12, ATP1A2, PDGFRA, TMEM35A, SRPX2, PRKAR2B, REG1B, PRKCA, GPRC5A, DOK5, LEFTY1, GPX2, IGFBP1, NR2F1, SELENOP, AKT3, PAMR1, STMN2,
USP7, CALB1, CAST, TAGLN2, ZEB1, SRC, CLTB, EPHB2, LHFPL2, NOX1, TM4SF4, PCDH9, AZIN1, SYNM, PLAAT3, TMEM176A, DEFA6, MMD, MVP, CDX1, DEFA5, TUBB6, DNMBP, TM4SF1, MT1X,
PCCA, ATP10B, S100A7, HMGA1, NRCAM, BTNL8, ROBO1, ZMAT3, JPT1, SLC39A4, CAMK2N1, CHST7, MT1HL1, SUPV3L1, TNIP1, RUBCNL, LAPTM5, COLEC12, OXTR, SLC12A2, STAB1, ANPEP, HTRA1, IGFBP5, CELF2,
MMP1, RELN, GPA33, TCTN2, MYOF, MGLL, NPAS2, GPR137B, DUOX2, F3, SYBU, HEPH, GSTM3, TIMP4, CDKN1A, CALB2, CCL20, STAT5A, GLDC, EFEMP1, IGLL1, HS2ST1, MATN2, MAFF, MAP2K6,
PDCD4, PRRG1, MYB, SEMA4G, EIF3A, NAMPT, SELPLG, GDF15, BAMBI, TM9SF3, DPEP1, OLFML3, COL6A3, ADM, ALDH2, ELOVL2, PCOLCE, MT1G, CREB3L1, LOXL2, MAN1C1, RTN2, ITGA5, MYH14, LASP1,
DACH1, NID2, PRODH, MICU1, COL6A1, FCGBP, PTPRD, STAT3, TCF7, OSR2, GPR35, RNASET2, PXDN, VNN1, FMO4, SSBP2, DNAJC6, MT1F, EIF5A, OLFM4, KRT8, SPOCK1, FUT8, VIL1, F2RL1,
NAV3, BTK, NID1, LRP4, AKR1B10, ATP6V1H, CA12, BIK, MDK, DEPP1, GNAO1, COL9A3, COL5A1, SCD5, ARHGDIB, NES, SLC7A11, CHI3L2, PLK1, MISP, SLC16A2, PTX3, MUC13, SERPINA1, GDF3,
GADD45A, LRRC17, CDH17, ICAM2, SWAP70, FOS, GALNT10, MXRA5, WEE1, EHD2, SATB2, ARHGAP32, FBXL2, IL1R1, TUBB2B, SCG2, GLOD4, TGFB3, MCTP1, EPS8L3, EMP1, MT1H, LGALS3BP, AOC1, COL1A2,
TF, IL6ST, SRPX, REG1A, NAT1, ELF3, TSPAN8, LCN2, A2M, TUBB2A, TIMM22, OXA1L, IKBKE, TCL1A, FAM171A1, ABCA1, NRIP3, CFI, SERPINA3, GAP43, MMP19, USH1C, BMP4

Down-regulated or lower (246):
ABHD17A, ACP5, ACSL1, AHSP, ALAS2, ALG13, ANKS1A, ANOS1, ANXA3, AQP1, ARGLU1, ARHGAP25, ARNT2, ASF1A, ATP10D, ATP1B1, AZGP1, B3GALNT1, BANK1, BCHE, BIRC3, BTN3A1, BTN3A2, BTN3A3, CA2,
CADPS2, CALD1, CALML5, CAMP, CAV1, CAV2, CCL19, CCL4, CCL5, CCND2, CCR2, CCR7, CD40, CDC20, CDC42EP3, CDS1, CEACAM1, CEACAM6, CEACAM8, CEP350, CHN1, CHRDL1, CITED2, CLCA2, CNPY2,
COL4A3, COPS7A, CREB1, CREBZF, CSAD, CST3, CST6, CST7, CSTA, CUX1, CXCL10, CXCL11, CXCL13, CXCL9, DAPK1, DBF4, DEFA4, DLG1, DNAJA3, DNMT3A, DPT, DYNLT1, ECHDC2, EHD3, EIF4G1,
ELANE, ESRP2, FABP4, FADD, FAM169A, FIS1, FKBP1B, FOXG1, FOXM1, FOXO3, GALNT3, GCH1, GINS1, GMCL1, GNA11, GNG10, GOLGA8A, GPR18, GREM1, GSTA1, GSTA4, GUK1, GZMA, GZMB, GZMH,
GZMK, HBB, HDDC2, HLF, HOPX, HOXC6, HPGD, HS3ST1, IDO1, IFI44, IFI44L, IL10RA, INPP5A, INSIG1, IRF8, ISCA1, ISCU, ITK, ITPR1, KIF14, KRT14, KRT17, KRT7, LBH, LGR4,
LMO4, LRP5, LTF, LY6D, LY6E, LYST, MAD2L1, MAP7, MARF1, MCM9, MECOM, MLF2, MNDA, MPHOSPH8, MXI1, MXRA7, MYBL1, NCALD, NDNF, NEK7, NFATC3, NFIB, NKG7, NPEPL1, NPL,
NPR3, NRGN, NUAK1, OLFM1, OTUD3, P2RY14, PAN2, PBK, PCSK6, PDAP1, PDE2A, PDGFC, PDZK1, PHACTR2, PILRB, PLSCR3, PNN, POMZP3, PON3, PPP4R3A, PRC1, PRDX2, PRKCB, PRKCZ, PRKD3,
PROM1, PRTN3, PSCA, PSMA3, PTER, PTGIS, PTGS2, PTK2, PTPN13, PYROXD1, RAB38, RACGAP1, RAD23A, RAD51AP1, RADX, RAP1GAP2, RASA4, RASGRP1, RBL2, RBM38, RBMS1, RBPJ, RC3H2, RDX, RNF130,
RPL10, RRM2, RSAD2, S100A12, S100A2, S100A8, S100A9, SETD5, SFTPB, SKAP2, SLC15A2, SLC26A2, SLC31A2, SLC6A8, SOCS1, SORL1, SPARCL1, SPRR1B, SRSF7, SULT2A1, SUV39H1, TACSTD2, TAGLN, TCF4, TCIM,
TCTA, TENT5A, TFAP2C, TFEC, TIA1, TIMP3, TMEM204, TNFAIP2, TNFSF10, TP63, TPSAB1, TPSB2, TRIM14, TSPAN13, TTK, XAF1, XCL1, ZBED2, ZKSCAN1, ZNF551, ZNF652

Gene list: NAF1
